# GSE131320 EscherichiaColi 6Hr Hs Islet

Organism: Homo sapiens
Source: Enrichr library Diabetes Perturbations GEO 2022
Set type: genes differentially expressed in disease samples or models against controls
Resource: https://appyters.maayanlab.cloud/#/Gene_Expression_T2D_Signatures

Up-regulated or higher (204):
JAML, MNDA, AQP8, CCL15, TBC1D3I, PCSK9, NHERF4, TMEM72, SHISA7, ADRA2C, NKX2-3, CD180, PCK1, ACSM5, KY, RAB6C, SEMA5B, FAM135B, LRRC10B, CD244, ANKRD34A, ADRA2A, ABHD14A-ACY1, CCR8, P2RY8,
PLPPR1, AIF1, TMIGD3, SLC22A16, KCNJ5, RIMBP3B, RNASE6, ADORA3, LRRC7, FGL2, CORO7-PAM16, AQP1, PHOSPHO1, GNGT2, ARMC3, GPER1, EMCN, PARVG, OR51E1, FCGR2B, PLCB2, GPR62, NPR3, GJB1, MPEG1,
PIK3R6, RBBP8NL, GLP2R, CHRNA2, GALR1, AQP12B, FCGR3A, F13A1, MSR1, PYROXD2, TRIM46, IQCJ-SCHIP1, TMEM130, DLL3, LDLRAD1, CD300A, UPB1, CD1D, NXPH3, RGS18, NMUR1, LSP1, PDZK1, PRLHR, P2RY14,
GMNC, CD300LF, AMHR2, SLCO2B1, TBC1D3H, FAM47C, TREM2, HMGCS2, ARX, LGI2, CYP2W1, FAM78A, SIGLEC11, PLD4, CELF5, PLPPR5, PNLIPRP2, DPEP2, SLA, TCF21, GJA3, LDB2, CD163L1, TRIM50, PGAM2,
GPR34, VSIG4, HK3, FAM20A, PPP1R14A, EIF3CL, CD300LB, TMEFF2, PLCE1, LY86, ANKRD20A1, OXGR1, IL4, DNAJB7, ADGRG2, ANO2, SYNDIG1L, CSNK2A3, FAM13C, LOXL4, THPO, PLPPR4, ARRDC4, CPA4, GPR75-ASB3,
GDF1, SLC3A1, STAB1, LEFTY1, ADGRG4, CCR1, SLC17A4, FHL5, HLA-DMB, CLEC10A, KCNK13, UGT2B15, GYPE, CDK15, MS4A6A, POU6F2, MS4A4A, CD200R1, ABCG4, SLC5A9, SIGLEC7, SRMS, SCNN1A, FLT1, HRC,
GPR119, LST1, ERICH3, PDLIM2, HRH2, CRH, SYNDIG1, SFTPC, CD163, ANPEP, RAB3A, SLC37A2, ITGB7, LINGO3, ACP5, KLHDC7A, RBPJL, NAT8, CD84, FAM163B, PCP2, CACNG4, C4B_2, EIF4E1B, DOK2,
ASPN, EPHA4, GSTT2, PADI3, GATM, FGF10, EXOC3L2, AVPR1A, PTF1A, P2RY13, FCGR2C, RAMP3, MSANTD1, CR1, BCAS1, TUBB4A, TRIM55, LRRC53, TRIL, SPHKAP, APCDD1, PNCK, SLC10A6, PRR23C, KCNQ5,
VEPH1, KLHL14, MAPK15, PTGDR2

Down-regulated or lower (230):
A4GALT, AANAT, ADAMTS9, AMBN, ANO9, APOL2, APOL6, AQP9, ASB2, BAALC, BATF3, BBC3, BCL2A1, BIRC3, BPIFA1, C1QTNF1, C2CD4A, C2CD4B, CASP5, CBLN3, CCL11, CCL19, CCL2, CCL20, CCL3,
CCL3L1, CCL3L3, CCL4, CCL4L2, CCL5, CCL7, CCL8, CCR7, CD274, CD300E, CD40, CD48, CD80, CD83, CEBPD, CFHR3, CHAC1, CLEC2D, CLEC4E, CLIC5, CP, CR1L, CSF1, CSF2, CSF3,
CX3CL1, CXCL1, CXCL10, CXCL2, CXCL3, CXCL5, CXCL6, CXCL8, CXCR5, CYP1B1, CYP2C9, DCLK3, DEFB4A, DEFB4B, DMBT1, DNTT, DRAM1, EBI3, EREG, ETV7, EXOC3L4, FCAMR, FCRLA, FFAR2, FGA,
FGB, FGF2, FLT3LG, G0S2, GADD45B, GBP1, GBP5, GCNT3, GFPT2, GPR37L1, GPR84, GRM5, HAS1, HAS2, HS3ST1, ICAM1, ICAM4, ICAM5, ICOSLG, IDO1, IER3, IL12B, IL17C, IL17RB, IL18BP,
IL18R1, IL19, IL1A, IL1B, IL1RN, IL20, IL23A, IL24, IL2RA, IL33, IL36G, IL4I1, IL6, IL7, IL7R, INHBA, INSL4, IP6K3, IRAK2, IRF1, IRF4, JAK3, JUNB, KCNA2, KCNN2,
KMO, KRT6B, LAMP3, LBP, LIF, LTB, LYN, MAP3K8, MCOLN2, MEDAG, MFSD2A, MGAM2, MMP10, MMP12, MMP9, MOGAT2, MROH5, MTNR1A, MYO1G, NAMPT, NCCRP1, NETO1, NEURL3, NFAM1, NFKB2,
NFKBIA, NIPAL4, NNMT, NOS2, NPPC, OAS3, ORM1, OSM, OXTR, PAPPA, PDPN, PI15, PI3, PLA2G4C, POPDC2, POU2F2, PRDM8, PSMB9, PSTPIP2, PTAFR, PTGES, PTGS2, PTX3, RAD21L1, RELB,
RHCG, RND1, S100A3, SCARA5, SELE, SEMG1, SERPINB4, SERPINB7, SLAMF1, SLAMF7, SLC19A3, SLC26A4, SLC30A2, SLC39A14, SLC5A5, SLC6A14, SLC7A11, SMTNL1, SNCAIP, SNPH, SOCS1, SOCS3, SOD2, SP110, SP6,
SPRR1B, SPRR2A, SPRR2D, SPX, STX11, TAAR1, TACR1, TAP1, TIFA, TNC, TNF, TNFAIP2, TNFAIP3, TNFRSF11B, TNFRSF18, TNFRSF4, TNFRSF9, TNFSF12-TNFSF13, TNFSF15, TNFSF18, TNIP3, TRAF1, TREM1, TRIM15, TRIM31,
TRIM6-TRIM34, TRIM67, TSLP, ZACN, ZC3H12A

Study: GSE131320
